Gene list: CPC009 HEPG2 6H-BRD-K63511615-10.0
Species: Homo sapiens
Database: Enrichr library LINCS L1000 Chem Pert
Set type: genes differentially expressed after treatment with a drug or compound
Resource: https://clue.io/

Up-regulated or higher (41):
- TALDO1 (transaldolase 1)
- DBH (dopamine beta-hydroxylase)
- CEP76 (centrosomal protein 76)
- SLC5A6 (solute carrier family 5 member 6)
- DTNB (dystrobrevin beta)
- CELSR3 (cadherin EGF LAG seven-pass G-type receptor 3)
- SPICE1 (spindle and centriole associated protein 1)
- BNIP3 (BCL2 interacting protein 3)
- GPATCH8 (G-patch domain containing 8)
- TANC2 (tetratricopeptide repeat, ankyrin repeat and coiled-coil containing 2)
- CLEC4M (C-type lectin domain family 4 member M)
- CARMIL1 (capping protein regulator and myosin 1 linker 1)
- FBXO9 (F-box protein 9)
- MROH9 (maestro heat like repeat family member 9)
- CCKBR (cholecystokinin B receptor)
- TCF12 (transcription factor 12)
- ECD (ecdysoneless cell cycle regulator)
- PSMD10 (proteasome 26S subunit, non-ATPase 10)
- ASRGL1 (asparaginase and isoaspartyl peptidase 1)
- COQ8A (coenzyme Q8A)
- BGN (biglycan)
- NR0B2 (nuclear receptor subfamily 0 group B member 2)
- ATOH1 (atonal bHLH transcription factor 1)
- MFNG (MFNG O-fucosylpeptide 3-beta-N-acetylglucosaminyltransferase)
- FASTKD1 (FASTK mitochondrial RNA regulator 1)
- NR0B1 (nuclear receptor subfamily 0 group B member 1)
- HNRNPH2 (heterogeneous nuclear ribonucleoprotein H2)
- KIRREL1 (kirre like nephrin family adhesion molecule 1)
- CYP2A7 (cytochrome P450 family 2 subfamily A member 7)
- DST (dystonin)
- AFF1 (ALF transcription elongation factor 1)
- CCDC25 (coiled-coil domain containing 25)
- UTP14A (UTP14A small subunit processome component)
- GPC4 (glypican 4)
- PPP1CC (protein phosphatase 1 catalytic subunit gamma)
- SIGLEC8 (sialic acid binding Ig like lectin 8)
- SLC27A3 (solute carrier family 27 member 3)
- RBM23 (RNA binding motif protein 23)
- DICER1 (dicer 1, ribonuclease III)
- NALF2 (NALCN channel auxiliary factor 2)
- PTK2B (protein tyrosine kinase 2 beta)

Down-regulated or lower (22):
ANKLE2, BMP7, C3, CD164, CHL1, CIAO3, CSH1, DKFZP434A062, DOCK10, ISL1, KCNK5, KXD1, NR4A2, PTMA, PUS7L, PVALB, SNHG20, TIMP2, TIPARP, VCP, ZNF821, ZNF862
